# BRD-K79222491_2-morpholino-9-(thiophen-3-yl)-N-((5-(trifluoromethyl)-1H-benzo[d]imidazol-2-yl)methyl)-9H-purin-6-amine_HEPG2_6.0_h_10.0_um

Organism: Homo sapiens
Source: Harmonizome dataset LINCS L1000 CMAP Signatures of Differentially Expressed Genes for Small Molecules
Set type: small molecule perturbation
Association: gene-small molecule associations by differential expression of gene following small molecule perturbation
Measurement: gene expression by L1000 assay

Increased expression (119):
1060P11.3, ACKR3, ACP5, ADD3, ADGRF5, ADIRF, AEBP1, ALOX5AP, AMIGO2, ANGPTL2, AQP1, ASPN, ATF3, BLNK, BTG2, CA2, CA4, CADM1, CAV1, CD47, CD55, CD74, CD9, CDH1, CEP15,
CETN2, CFB, CFH, CLC, CLIC5, COL11A1, CPA3, CRIP2, CXCL2, CXCL3, CXCL8, CYP4B1, DDIT4, DENND1B, DKK3, DPYSL3, DUSP1, EGFL6, EGLN3, EGR1, EMP1, EVI2A, EXPH5, FLT1, FOLR1,
FOS, FOSB, GADD45B, GPM6A, H1-2, H2AC6, H2BC21, H2BC5, HLA-DQA1, HPGD, HPGDS, ID2, IER3, IGFBP5, JUN, KCNS3, KDR, LRRC17, LTBP1, MB, MEIS2, MYOF, NDRG1, NEBL, NFKBIA,
NMRK1, NR4A2, P3H2, PAPSS2, PCK1, PFKM, PLA2G2A, PLAU, PLVAP, PODXL, PRG2, PRKCI, PRSS16, PTGS1, PTN, RARRES2, RGCC, RGS1, RIDA, RUBCNL, S100A14, S100A8, SCGB1D2, SCN3A, SCNN1A,
SERPINA1, SPINT1, SPON1, STC1, SULF1, TCF21, TCF4, THBS2, THY1, TNNT1, TPSAB1, TPSB2, TSPAN12, TUSC3, VEGFA, VSIG4, VTCN1, ZNF586, ZSCAN18

Decreased expression (169):
PDZD8, SRC, JMJD6, MMD, EFHD2, KIF2C, TOMM70, SLC19A2, DDX24, AKR1C2, ACBD3, CCNA2, HEXIM1, KRT17, SERPINB5, CDCA4, BAG2, WIPF2, MGA, NET1, BLCAP, NUP62, TPX2, FOSL1, YTHDF2,
HMGCS1, ZCCHC2, ARHGAP12, UTP3, TSC22D2, BASP1, NACC2, MAK16, DNAJA1, NKX3-1, RPS6KA1, CDR2, USP1, CKS2, DDX28, WDR82, ISG20L2, ABCF3, TASOR2, RBM14, S100P, COIL, ALDH1A1, CCNF, HOXC6,
PLK4, RBM15, TBPL1, MAPK6, TSKU, IDI1, PHF20, TSPYL5, FOXJ3, BRPF1, SIAH2, RRS1, DLG5, SLC7A1, LSG1, HSPA8, TMEM11, CHSY1, TIMM9, GEMIN4, COCH, ITGA6, SUV39H1, RLF, GNAS,
PIK3R4, IRS2, ARIH1, GABRP, TBX3, BUB3, RBM39, ZMYM2, ADGRG2, LRIF1, DKK1, MSH6, XBP1, WEE1, SACS, STK17A, ENC1, CTR9, RPP38, AURKA, PDS5B, EIF4B, RANBP2, STIL, RAE1,
PATZ1, FOXO1, NUP50, DNAJB1, TBP, ELF1, CDC20, TBC1D4, PER2, KEAP1, NCK1, RNF6, NUP153, TFB2M, TIPARP, HMOX1, WTAP, GCH1, TGFBR3, DYRK1A, ZBTB11, GSPT2, CENPF, PLK1, RIOX1,
PRKCA, ARID4B, KLHL21, NRIP1, SCAF8, SFPQ, CHD1, BRD3, GPATCH8, PHF3, CHERP, NFIL3, MARCKS, TLE1, NOAZFP, MAP3K4, FOXO3, SAMD4A, IQGAP2, HSPH1, SRSF11, C1S, AKR1B10, SMAD3, YTHDF3,
HSPA1A, CEBPA, PRP4K, ADO, AMD1, PPIF, CRK, FASTKD5, MTF2, TGFBR2, GRWD1, UAP1, NUP98, SLC25A36, GABPB1, CEBPZ, GSDME, WAC, RNMT
